# CPC002 HCC515 24H-kynuramine-10.0

Organism: Homo sapiens
Source: Enrichr library LINCS L1000 Chem Pert
Set type: genes differentially expressed after treatment with a drug or compound
Resource: https://clue.io/

Up-regulated or higher (51):
BRCA2 GABRR2 GZMK ZNHIT6 DRD1 CALD1 CACNB2 DDX60 ENPP4 CUL5 PKP3 FBXO38 CPNE6 EDEM3 ZSCAN12 PMAIP1 ZZEF1 APOC4 PRKAR1B EIF1AX ASGR2 C2orf72 HOXA6 HPCAL4 CASKIN2
AMDHD2 ELP4 ZNHIT2 PODNL1 TMEM230 CIB2 ZSCAN16 GAP43 ZNHIT3 ATRX RETREG2 NOL7 CDCA4 SLC25A16 ZBTB35 ZYX ATF7IP ZNF783 FAM149B1 BEX4 ZNF79 TNFRSF4 GNAT1 BCL2 FRS2
BHMT2

Down-regulated or lower (84):
- ABCC5 (ATP binding cassette subfamily C member 5)
- ABHD2 (abhydrolase domain containing 2, acylglycerol lipase)
- ADRB2 (adrenoceptor beta 2)
- AP1S1 (adaptor related protein complex 1 subunit sigma 1)
- APEH (acylaminoacyl-peptide hydrolase)
- ARHGEF3 (Rho guanine nucleotide exchange factor 3)
- ARID4B (AT-rich interaction domain 4B)
- ASPN (asporin)
- ATP6V0A2 (ATPase H+ transporting V0 subunit a2)
- ATP6V0C (ATPase H+ transporting V0 subunit c)
- ATXN1 (ataxin 1)
- BBX (BBX high mobility group box domain containing)
- BID (BH3 interacting domain death agonist)
- BRD3OS (BRD3 opposite strand)
- C2CD5 (C2 calcium dependent domain containing 5)
- CAPN10 (calpain 10)
- CASP1 (caspase 1)
- CDC14A (cell division cycle 14A)
- CDC42EP4 (CDC42 effector protein 4)
- CEP104 (centrosomal protein 104)
- CHAC1 (ChaC glutathione specific gamma-glutamylcyclotransferase 1)
- COL4A3 (collagen type IV alpha 3 chain)
- COPS7B (COP9 signalosome subunit 7B)
- COPS8 (COP9 signalosome subunit 8)
- CRTAP (cartilage associated protein)
- DECR2 (2,4-dienoyl-CoA reductase 2)
- EHBP1 (EH domain binding protein 1)
- EPS8 (EGFR pathway substrate 8, signaling adaptor)
- FSD1 (fibronectin type III and SPRY domain containing 1)
- GAPDH (glyceraldehyde-3-phosphate dehydrogenase)
- GNPAT (glyceronephosphate O-acyltransferase)
- HLF (HLF transcription factor, PAR bZIP family member)
- HNRNPH2 (heterogeneous nuclear ribonucleoprotein H2)
- HUNK (hormonally up-regulated Neu-associated kinase)
- HUS1 (HUS1 checkpoint clamp component)
- IGHM (immunoglobulin heavy constant mu)
- IKZF1 (IKAROS family zinc finger 1)
- INTS9 (integrator complex subunit 9)
- JAG2 (jagged canonical Notch ligand 2)
- JPT2 (Jupiter microtubule associated homolog 2)
- KCNJ12 (potassium inwardly rectifying channel subfamily J member 12)
- KLHL9 (kelch like family member 9)
- KPNB1 (karyopherin subunit beta 1)
- LOX (lysyl oxidase)
- LRTM1 (leucine rich repeat transmembrane protein 1)
- MARS1 (methionyl-tRNA synthetase 1)
- MCOLN1 (mucolipin TRP cation channel 1)
- MEAK7 (MTOR associated protein MEAK7)
- MYO1F (myosin IF)
- NCKAP1 (NCK associated protein 1)
- NCR1 (natural cytotoxicity triggering receptor 1)
- NPBWR2 (neuropeptides B and W receptor 2)
- NPHS1 (NPHS1 adhesion molecule, nephrin)
- NR0B1 (nuclear receptor subfamily 0 group B member 1)
- NR0B2 (nuclear receptor subfamily 0 group B member 2)
- ODAD2 (outer dynein arm docking complex subunit 2)
- PAH (phenylalanine hydroxylase)
- PGAM1 (phosphoglycerate mutase 1)
- PMP22 (peripheral myelin protein 22)
- PMS2P5 (PMS1 homolog 2, mismatch repair system component pseudogene 5)
- POLR2I (RNA polymerase II subunit I)
- PPP1CA (protein phosphatase 1 catalytic subunit alpha)
- PPP2R5D (protein phosphatase 2 regulatory subunit B'delta)
- PRKCI (protein kinase C iota)
- PRPF18 (pre-mRNA processing factor 18)
- PRR14 (proline rich 14)
- PRR16 (proline rich 16)
- PSTPIP2 (proline-serine-threonine phosphatase interacting protein 2)
- RB1 (RB transcriptional corepressor 1)
- RELB (RELB proto-oncogene, NF-kB subunit)
- SATB1 (SATB homeobox 1)
- TALDO1 (transaldolase 1)
- TANC2 (tetratricopeptide repeat, ankyrin repeat and coiled-coil containing 2)
- TBC1D1 (TBC1 domain family member 1)
- TM2D3 (TM2 domain containing 3)
- WASHC3 (WASH complex subunit 3)
- XK (X-linked Kx blood group antigen, Kell and VPS13A binding protein)
- XPNPEP1 (X-prolyl aminopeptidase 1)
- XRCC4 (X-ray repair cross complementing 4)
- ZKSCAN4 (zinc finger with KRAB and SCAN domains 4)
- ZNF148 (zinc finger protein 148)
- ZNF365 (zinc finger protein 365)
- ZNF493 (zinc finger protein 493)
- ZWILCH (zwilch kinetochore protein)
